NCOA2 (DataSet_03_360)
Homo sapiens, KnockTF

Method: differential expression after knockdown or knockout of a transcription factor or cofactor; direction is not given

Most changed genes, in the source's order (500):
PDZRN4, LOC100131551, ECEL1, GOLT1A, IGSF11, MYBPC1, ANXA2P3, BTN1A1, DEUP1, F2, SLC13A5, MIR23A, AWAT2, CALB1, GABARAPL3, KLRG2, MIR3613, OR1Q1, PHACTR3, POU4F1, SCGN, SLC22A14, SNORD117, TEKT5, CDC50CP,
KRT40, PDIA2, ROPN1B, ARSF, CCR5, CTRB1, CXCR2P1, CYP17A1, FGD2, H1-1, KRT31, KRT32, LGALS4, NMUR1, OR2T33, OTP, TAS2R13, VSNL1, GUCA1A, AGXT2, GRK7, RHCG, SCARNA6, TEX19, AMBN,
AQP7, SPMIP3, C2CD4A, CA4, CAPN8, CTAGE11P, CYP21A2, EPX, ESPN, FCGR1CP, GRID2IP, GRIN2B, HYMAI, KLK3, KY, MAT1A, MIR1908, NPC1L1, OR1J2, PCP4L1, SERHL, SH2D6, SLC39A2, SMTNL2, SNORD114-10,
SPDEF, STAC2, TAS2R50, WEE2, TCEAL2, TP63, CCDC141, C6, CCR6, PPP1R1B, PRH2, RPE65, SLC16A10, WBP11P1, BRINP2, FLJ30679, IL10, KLHL32, MYOC, COMP, MMP28, NPPC, ANP32CP, APOH, BSPRY,
SPMIP5, SPMAP1, SMIM21, C20orf203, C22orf31, C2CD4D, SPATA31J1, CCDC38, CCK, CXorf58, CYP3A7, DAB1, DDX25, DIO3, DPP10, DRGX, DSCR8, SHISAL2B, FGL1, EPB41L4A-DT, FLJ42393, FNDC7, FYB1, GAP43, GDPD4,
GJB4, GJB7, GPM6A, HFM1, HSF5, IDO1, KNG1, KRT33A, KRT9, LCK, LOC100289656, LOC100289673, LOC283867, LOC284661, LOC401164, LRRTM3, MIR27A, MIR409, MIR425, MIR548G, MYL10, NCAN, NR1I2, OR4F21, OR7E37P,
PACSIN1, NHERF4, POTEM, PPP1R14D, PTPRT, RASSF10, RIPPLY2, S100P, SCARNA20, SCARNA8, SERPINA7, SLC24A4, SLC26A5, SNORD72, SNORD88C, SORCS3, TM4SF19, TMEM63C, TMPRSS11D, TPTE2P3, TRPM5, TSHR, TTC29, TYRO3P, UPK3BL1,
USHBP1, WNT6, ATP1A2, SCARA5, LEFTY2, ADCYAP1, CXCR2, GPR87, KCNC1, LGR5, SNORA75, SNORD87, TACR1, ZNF534, ABCA9, H4C12, C7, LSMEM2, TEX56P, CPNE9, CTNNA3, FMR1-AS1, KCNN3, LRRC36, MIR34A,
MYBPHL, PRSS50, SLC7A9, SNORD34, SYNGR4, TEX12, WNT11, WNT3A, CCL8, C12orf56, SPSB4, CIMIP6, CXCR5, H2BC7, SPINK1, TMEFF2, WDR38, TSPAN8, ALPP, DUSP26, LRRN2, NELL2, SLC28A2, TF, UMODL1,
LOC727896, ANKRD33, BHLHA15, SHISA3, SNORA22, BLK, SPATA12, MADCAM1, ALDH1A3, ABCG5, ACTA1, ADCY10, ALOX12P2, AQP6, ARHGDIG, ATP8B5P, B3GAT2, BARX1, BTBD18, C12orf71, LINC01599, HEATR9, STUM, CDKN2A-AS1, CACNA1E,
CD53, CLDN19, CLEC12A, CNTF, CRIP3, CRYBA1, CSNK1A1L, CTAGE15, CXCL6, CYP19A1, CYP26C1, DHRS9, DOC2B, MUCL3, DPY19L2P1, DSG3, ECSCR, ERAS, FAM3B, FFAR1, FGG, FGL2, FLT3, FOXA3, FRMD7,
FXYD6, GALR3, GBP6, GIMAP8, GPC3, GPHA2, ACKR5, GPR82, GRB14, HDC, HES5, HLA-DRB1, HLA-DRB6, HSD17B3, IL12B, IL18RAP, IRGC, KCNJ5, KCNK13, NEXMIF, KIF12, KRT16, KRT83, KRTAP20-1, KRTAP5-9,
LCN12, LHX1, LIPF, LMX1A, LOC100240735, LOC100505478, LOC147646, LOC283856, LOC284798, LOC349196, MAGEA8, MIR191, MIR320A, MIR3619, MIR3685, MIR450A1, MIR450A2, MIR611, MIRLET7D, MSTN, MZB1, NANOG, NKX2-5, NPHS1, NR0B2,
OR10A3, OR10A6, OR1N1, OR52N4, OTOF, PAEP, PATE2, PLSCR5, PNPLA1, POU5F1B, RASGEF1A, RHOXF1, RND1, RNF113B, RS1, RSPO2, SCARNA1, SCARNA18, SCGB3A1, SCHIP1, SCN7A, SCT, SEC14L4, SFTPD, SIGLEC7,
SIX3, SLC22A16, SLC35D3, SNORA80E, SNORA71D, SNORD116-14, SNORD116-26, SNORD124, SNORD18A, SNORD42B, SNORD50A, SNORD71, SPATC1, SPN, SSTR3, SULT1A2, TGM4, TIGIT, TMED11P, TNF, TNNI2, ADAMTS8, CYTL1, SLC2A14, ENTPD3,
NKD2, APOL4, SIX2, CNR1, PRR23A, COL6A6, B3GALT5, KCTD19, SFTPB, CILP, NDRG2, GALR2, KCNB1, CHRNA9, ALX4, BIK, SAXO5, TAFA1, FCGR2A, LIPK, KIAA1210, PTPN5, CHMP4C, CXCR4, CIMIP5,
SLEAR, GLIPR1L1, MIR573, PRAM1, TFEC, F2RL1, GPR55, TMEM156, GRM7, NR1H4, CSMD1, PRIMA1, ABCA6, ELAVL3, EMBP1, ADGRF1, GSX2, H2AC4, LRTM1, OR5K2, PCP4, PROZ, RNU4ATAC, SLC26A7, ELN,
C3, GDNF, SLAMF8, CAGE1, HHIPL2, ADH1C, BTC, FAM151A, GPR20, JPH4, LOC440356, LOC441455, PLPPR5, RIPK3, SLC10A4, VSIG1, SERPINA3, CLDN5, CST5, MMP10, TMEM132C, AFP, AVPR2, BPESC1, C1QTNF9,
SSMEM1, LINC02902, CAPSL, CEBPE, CES1P1, COL22A1, COL6A4P1, DNAJB7, DNM1P41, DUOX2, EXD1, FAM90A25P, FPR1, GNGT2, HTR1E, IL17REL, ISL2, LBP, LOC100131347, LOC100190986, LOC79015, LY75, MIR3186, MIR452, MIR663B,
OCM, OLAH, OR2T12, P2RY12, PCOLCE2, PHOX2A, PITX3, PRR9, RANBP3L, RBP2, RPL29P2, SLC24A2, SNORD65, SV2B, TDH, TESC, TLR10, TMPRSS7, UBQLNL, UPB1, VENTX, WNT1, ZBED2, CLMN, KL
